# Zileuton_MIA PaCa-2

Organism: Homo sapiens
Source: Harmonizome dataset Tahoe Therapeutics Tahoe 100M Perturbation Atlas
Set type: drug perturbation
Association: gene-drug perturbation associations by differential expression of gene following drug perturbation
Measurement: gene expression by RNA-seq

Zileuton perturbation in MIA PaCa-2 cell line (Tahoe Therapeutics)

Increased expression (100):
- SLC4A7 (solute carrier family 4 member 7)
- CAPRIN2 (caprin family member 2)
- ERRFI1 (ERBB receptor feedback inhibitor 1)
- GPRC5A (G protein-coupled receptor class C group 5 member A)
- PSD3 (pleckstrin and Sec7 domain containing 3)
- TM4SF1 (transmembrane 4 L six family member 1)
- DST (dystonin)
- BCAR3 (BCAR3 adaptor protein, NSP family member)
- VMP1 (vacuole membrane protein 1)
- WWTR1 (WW domain containing transcription regulator 1)
- IL1RAPL1 (interleukin 1 receptor accessory protein like 1)
- SDK1 (sidekick cell adhesion molecule 1)
- IGF2BP3 (insulin like growth factor 2 mRNA binding protein 3)
- SLC20A1 (solute carrier family 20 member 1)
- TSC22D1 (TSC22 domain family member 1)
- IMMP2L (inner mitochondrial membrane peptidase subunit 2)
- F2R (coagulation factor II thrombin receptor)
- FNIP1 (folliculin interacting protein 1)
- VCL (vinculin)
- KMT2E (lysine methyltransferase 2E (inactive))
- TXNRD1 (thioredoxin reductase 1)
- STAT1 (signal transducer and activator of transcription 1)
- GPAT3 (glycerol-3-phosphate acyltransferase 3)
- ITGB1 (integrin subunit beta 1)
- PRELID2 (PRELI domain containing 2)
- BIRC2 (baculoviral IAP repeat containing 2)
- USP12 (ubiquitin specific peptidase 12)
- GBE1 (1,4-alpha-glucan branching enzyme 1)
- EEF1A1 (eukaryotic translation elongation factor 1 alpha 1)
- PHLDA1 (pleckstrin homology like domain family A member 1)
- GNGT1 (G protein subunit gamma transducin 1)
- ANKRD36 (ankyrin repeat domain 36)
- ZFP36L1 (ZFP36 like 1 zinc finger CCCH-type)
- HIVEP3 (HIVEP zinc finger 3)
- UACA (uveal autoantigen with coiled-coil domains and ankyrin repeats)
- ATP2B4 (ATPase plasma membrane Ca2+ transporting 4)
- HSPA8 (heat shock protein family A (Hsp70) member 8)
- RAD51B (RAD51 paralog B)
- TRIP12 (thyroid hormone receptor interactor 12)
- USP34 (ubiquitin specific peptidase 34)
- ASAP1 (ArfGAP with SH3 domain, ankyrin repeat and PH domain 1)
- RERE (arginine-glutamic acid dipeptide repeats)
- RFFL (ring finger and FYVE like domain containing E3 ubiquitin protein ligase)
- EREG (epiregulin)
- PYGL (glycogen phosphorylase L)
- BARX2 (BARX homeobox 2)
- ARRDC3 (arrestin domain containing 3)
- GCNT2 (glucosaminyl (N-acetyl) transferase 2 (I blood group))
- RTTN (rotatin)
- HPCAL1 (hippocalcin like 1)
- THSD4 (thrombospondin type 1 domain containing 4)
- ADARB1 (adenosine deaminase RNA specific B1)
- PLEKHA4 (pleckstrin homology domain containing A4)
- PDE4D (phosphodiesterase 4D)
- ANGPTL4 (angiopoietin like 4)
- RAPH1 (Ras association (RalGDS/AF-6) and pleckstrin homology domains 1)
- ITPR3 (inositol 1,4,5-trisphosphate receptor type 3)
- SMAD3 (SMAD family member 3)
- KIAA1958 (KIAA1958)
- RPL4 (ribosomal protein L4)
- ADAM10 (ADAM metallopeptidase domain 10)
- CEP170 (centrosomal protein 170)
- ARFGEF3 (ARFGEF family member 3)
- RPL3 (ribosomal protein L3)
- SDC4 (syndecan 4)
- SVIL (supervillin)
- B4GALT5 (beta-1,4-galactosyltransferase 5)
- WARS1 (tryptophanyl-tRNA synthetase 1)
- PDE10A (phosphodiesterase 10A)
- CSNK1A1 (casein kinase 1 alpha 1)
- FHIT (fragile histidine triad diadenosine triphosphatase)
- BCKDHB (branched chain keto acid dehydrogenase E1 subunit beta)
- PRKCE (protein kinase C epsilon)
- ANKRD36C (ankyrin repeat domain 36C)
- SMYD3 (SET and MYND domain containing 3)
- USP47 (ubiquitin specific peptidase 47)
- RALGAPA2 (Ral GTPase activating protein catalytic subunit alpha 2)
- POLA1 (DNA polymerase alpha 1, catalytic subunit)
- MACF1 (microtubule actin crosslinking factor 1)
- BIRC3 (baculoviral IAP repeat containing 3)
- EMP1 (epithelial membrane protein 1)
- DNTTIP1 (deoxynucleotidyltransferase terminal interacting protein 1)
- SOCS6 (suppressor of cytokine signaling 6)
- PMEPA1 (prostate transmembrane protein, androgen induced 1)
- STXBP1 (syntaxin binding protein 1)
- AGAP1 (ArfGAP with GTPase domain, ankyrin repeat and PH domain 1)
- ATP13A3 (ATPase 13A3)
- RAB27B (RAB27B, member RAS oncogene family)
- ANO6 (anoctamin 6)
- EEF2 (eukaryotic translation elongation factor 2)
- AGTPBP1 (ATP/GTP binding carboxypeptidase 1)
- POTEF (POTE ankyrin domain family member F)
- LRBA (LPS responsive beige-like anchor protein)
- IL6ST (interleukin 6 cytokine family signal transducer)
- ANTXR2 (ANTXR cell adhesion molecule 2)
- BHLHE40 (basic helix-loop-helix family member e40)
- AREG (amphiregulin)
- PTPN12 (protein tyrosine phosphatase non-receptor type 12)
- ZNF638 (zinc finger protein 638)
- HIVEP2 (HIVEP zinc finger 2)

Decreased expression (100):
- HSP90B1 (heat shock protein 90 beta family member 1)
- HSPA5 (heat shock protein family A (Hsp70) member 5)
- PTMA (prothymosin alpha)
- VIM (vimentin)
- GAPDH (glyceraldehyde-3-phosphate dehydrogenase)
- TMSB10 (thymosin beta 10)
- TMSB4X (thymosin beta 4 X-linked)
- DLG1 (discs large MAGUK scaffold protein 1)
- GARS1 (glycyl-tRNA synthetase 1)
- FTL (ferritin light chain)
- P4HB (prolyl 4-hydroxylase subunit beta)
- CANX (calnexin)
- RPS8 (ribosomal protein S8)
- PABPC1 (poly(A) binding protein cytoplasmic 1)
- ERO1A (endoplasmic reticulum oxidoreductase 1 alpha)
- HSP90AA1 (heat shock protein 90 alpha family class A member 1)
- RAB7A (RAB7A, member RAS oncogene family)
- RPS6 (ribosomal protein S6)
- EIF1 (eukaryotic translation initiation factor 1)
- ACTG1 (actin gamma 1)
- CD44 (CD44 molecule (IN blood group))
- HSP90AB1 (heat shock protein 90 alpha family class B member 1)
- CALR (calreticulin)
- KDM3A (lysine demethylase 3A)
- SEMA3C (semaphorin 3C)
- GOLGA4 (golgin A4)
- SMURF2 (SMAD specific E3 ubiquitin protein ligase 2)
- RPL35A (ribosomal protein L35a)
- PGK1 (phosphoglycerate kinase 1)
- MAP1LC3B (microtubule associated protein 1 light chain 3 beta)
- TFRC (transferrin receptor)
- SRGAP1 (SLIT-ROBO Rho GTPase activating protein 1)
- LMAN1 (lectin, mannose binding 1)
- HDLBP (high density lipoprotein binding protein)
- CFAP299 (cilia and flagella associated protein 299)
- NUCKS1 (nuclear casein kinase and cyclin dependent kinase substrate 1)
- HMGA1 (high mobility group AT-hook 1)
- SEPTIN7 (septin 7)
- RBM39 (RNA binding motif protein 39)
- IARS1 (isoleucyl-tRNA synthetase 1)
- RPS3 (ribosomal protein S3)
- EIF4A1 (eukaryotic translation initiation factor 4A1)
- CADM2 (cell adhesion molecule 2)
- TMEM123 (transmembrane protein 123)
- RPL19 (ribosomal protein L19)
- PDIA3 (protein disulfide isomerase family A member 3)
- HNRNPU (heterogeneous nuclear ribonucleoprotein U)
- GNAS (GNAS complex locus)
- RAI1 (retinoic acid induced 1)
- PTPRF (protein tyrosine phosphatase receptor type F)
- HSPA9 (heat shock protein family A (Hsp70) member 9)
- KPNB1 (karyopherin subunit beta 1)
- HERPUD1 (homocysteine inducible ER protein with ubiquitin like domain 1)
- EPHA4 (EPH receptor A4)
- HSPD1 (heat shock protein family D (Hsp60) member 1)
- TPT1 (tumor protein, translationally-controlled 1)
- VDAC1 (voltage dependent anion channel 1)
- RACK1 (receptor for activated C kinase 1)
- RPL23 (ribosomal protein L23)
- WSB1 (WD repeat and SOCS box containing 1)
- MORF4L2 (mortality factor 4 like 2)
- GNPDA1 (glucosamine-6-phosphate deaminase 1)
- ANXA1 (annexin A1)
- MT2A (metallothionein 2A)
- APP (amyloid beta precursor protein)
- RPL12 (ribosomal protein L12)
- SLC25A36 (solute carrier family 25 member 36)
- TAF1D (TATA-box binding protein associated factor, RNA polymerase I subunit D)
- RPL8 (ribosomal protein L8)
- FAM162A (family with sequence similarity 162 member A)
- SEMA3A (semaphorin 3A)
- ANKHD1 (ankyrin repeat and KH domain containing 1)
- RLF (RLF zinc finger)
- LOC112694756 (uncharaterized LOC112694756)
- YBX1 (Y-box binding protein 1)
- RBM25 (RNA binding motif protein 25)
- CAVIN1 (caveolae associated protein 1)
- TPI1 (triosephosphate isomerase 1)
- HNRNPH1 (heterogeneous nuclear ribonucleoprotein H1)
- P4HA1 (prolyl 4-hydroxylase subunit alpha 1)
- AHNAK (AHNAK nucleoprotein)
- PDIA6 (protein disulfide isomerase family A member 6)
- TTC3 (tetratricopeptide repeat domain 3)
- NAP1L1 (nucleosome assembly protein 1 like 1)
- ZDHHC14 (zDHHC palmitoyltransferase 14)
- KHDRBS1 (KH RNA binding domain containing, signal transduction associated 1)
- RPS27A (ribosomal protein S27a)
- TRIO (trio Rho guanine nucleotide exchange factor)
- RPLP1 (ribosomal protein lateral stalk subunit P1)
- ANXA2 (annexin A2)
- SET (SET nuclear proto-oncogene)
- RPL37A (ribosomal protein L37a)
- RIOK3 (RIO kinase 3)
- RPL5 (ribosomal protein L5)
- RPS24 (ribosomal protein S24)
- PKM (pyruvate kinase M1/2)
- ARID4B (AT-rich interaction domain 4B)
- NOP58 (NOP58 ribonucleoprotein)
- RPL11 (ribosomal protein L11)
- LDHA (lactate dehydrogenase A)
